Gene list: Nicotine-75 mg/kg in Water-Rat-Brain-5d
Species: Rattus norvegicus
Database: Enrichr library DrugMatrix
Set type: genes differentially expressed in rat or human cells and tissues after a compound
Resource: https://ntp.niehs.nih.gov/drugmatrix/

Up-regulated or higher (295):
Mtus1, Uhrf2, Herpud1, Pgk1, Zfp142, Pias1, RGD1561181, Dennd5a, Pitpnm1, HIAT1, Btbd1, Rfx7, Stmn1, Tuba1b, Cbln1, Pgap6, Ddi2, Ncoa1, C1qtnf4, Notch2, C10h17orf58, Ptcd3, Il16, Kmt2c, Slc4a4,
Atp5pb, Vsnl1, Pgam1, Lage3, Scg5, Ankrd13c, Dstn, Ndufb11, Ccni, Amhr2, Sh3bgr, Rere, Syne1, Patj, Popdc2, Paxx, Slc38a2, Rpl32, Pef1, Zfc3h1, Nrep, Pon2, Arhgap39, Rps6, Vps51,
Tpd52l1, Pgp, Mdh1, Smim7, Atp5mc2, Mtmr2, Tmed7, Tent2, Zfp598, Dhx16, Mmp14, Numa1, Dusp7, Zfp219, Thtpa, Mpnd, Plp1, Fat1, Fads1, Pcsk1n, Rpl10, Ltap1, Arhgap21, Ogt, Aqp4,
Zfx, Smg1, Grm1, Tmem51, Trappc2l, Grin2c, Prdx2, Uckl1, Uba2, Atp5f1d, Srm, Slc6a1, Akap12, Arid1b, LOC100125365, Itga7, Glul, LOC690109, Abca2, Reln, Tmpo, Hprt1, Selenow, Fmnl2, Pecr,
Selenop, Calb1, Mt3, Impact, Ergic1, Actr10, Camk2g, Sorbs1, Vegfa, Tfrc, Sptbn1, Syt4, Pax6, Cnot2, Cdkn2c, Tle2, Rnasek, Slc19a1, Asic3, Selenof, Tcp1, Fez1, Ednrb, Snrnp27, Ankrd10,
Pitpnb, Serpini1, Hnrnpk, Ctnnal1, Khdc4, Map3k12, Dot1l, Clns1a, Dnaaf9, Ppfia4, Nomo1, Macroh2a1, Asb8, Rfng, Apod, Timp4, Ndufb8, Idh3g, Kat2b, Gstm1, Aldoc, Laptm4b, Cnp, Nrbp2, Ythdf3,
Snrpel1, Purg, Phpt1, Mrps5, Arl8b, Rims1, Atp5po, Schip1, Vim, Usp33, Glod5, Dbndd2, Son, Ppp1cc, Cpne9, Stag1, Rps19, Dlc1, Grid2, Rack1, Hr, Scn4a, Srsf11, Trappc13, Rps15,
Ube4b, Septin4, Phb2, Smpd1, Stt3b, Ehd1, Pkib, Ptgds, Ckap5, Cltc, Kdelr2, Phyhip, Scn1a, C17h6orf62-ps1, Slc12a2, Shank3, Ccdc136, Cs, Pip5k1b, Osbpl9, Rmnd5a, Hipk1, Acss2, Brpf1, S100a16,
Mier1, Aldh3a2, Tmem59l, Slu7, Efr3a, Arf4, Tgoln2, Hrg, Trim3, Rap1gap, Dpm2, Paqr6, Mmp2, Ca8, Cog2, Atp5mc3, Elmod1, Inpp5b, Zfp644, Lgi3, Eif4g2, C1qbp, Ranbp9, Fbxw11, Commd9,
Ptgr2, Cxxc5, Zfand6, Marchf6, Txn1, Rnpep, Bltp1, Mapk6, Lhfpl6, S100b, Col9a2, Rpl10a, Nedd4, Ap1s2, Cops4, Brox, Rhot1, Inpp5a, Cfl1, Ubl3, Tspan9, Cnksr2, Pnrc1, Gpm6a, Fam98a,
Pmp22, Polr2g, Tacr1, Pan3, Sostdc1, Hmga2, Mdh2, Mrgprf, Pias3, Slc12a5, Urod, Cadm3, Abhd8, LOC494529, Inhbe, Ndufs7, Pacc1, Fbxl5, Copa, Sbk1, Gpcpd1, Selenom, Neurod1, Tmed10, Gstp1,
Sparc, Scn1b, Cadps2, Akt1, Ece1, Hnrnpm, Btbd3, Mxd4, Nlgn2, Adora3, Gabrd, Plcxd3, Cux1-ps1, Msl2, Fndc3a, Pcmtd2, Fhl1, Hpcal1, Hif1a, Dab2ip

Down-regulated or lower (305):
Acap3, Acsl3, Acta2, Agrn, Akap11, Akr1a1, Alas1, Alcam, Anapc11, Ank2, Ap2m1, Apc, Apoa1, Apoe, Arhgef3, Arl8a, Armcx2, Arpc1a, Atp1a3, Atp2b1, Atp5mc1, Atp6ap2, Atp6v0b, Atp6v0e2, Atp6v1c1,
Babam2, Baiap2, Bap1, Bcas2, Bex3, Bsn, Btbd10, Cabp1, Cacna2d1, Cacnb3, Camk2a, Camk2b, Camk2n1, Cavin3, Cbln2, Cbx6, Ccdc47, Ccng1, Cdc42, Cdh13, Celsr2, Chd3, Chgb, Chmp5, Chst2,
Cldn11, Clta, Clu, Cnot8, Coa5, Coprs, Cops9, Cox17, Cox7a2l, Cplx2, Crym, Csde1, Cspg5, Csrp1, Ctss, Ctxn1, Cx3cl1, Cxcl12, Cyp51, Cyrib, Ddn, Ddx1, Ddx24, Ddx6, Dlgap4,
Dpcd, Egr4, Eif3a, Elfn2, Enc1, Epha4, Epha5, Fabp1, Fabp2, Fabp7, Faim2, Fbxo2, Ar, Fhl2, Fmnl1, Fth1, Gabbr1, Galnt16, Galnt2, Gap43, Gars1, Gda, Gja1, Gnao1, Gnb1,
Gpr85, Gpr88, Gria2, Grm3, Guk1, Habp4, Hand1, Hcfc1r1, Hdac11, Hdgfl2, Hk1, Hmgb1, Hmgcs1, Hnrnpa1, Hp1bp3, Hpca, Hrh3, Hspa5, Hspa8, Ibsp, Id2, Ift38, Ina, Isg20l1, Itih3,
Kcna2, Kcnb1, Klc1, Klc2, Lamp1, Lamtor2, Ldha, Ldhal1, Ldhb, Lin7b, LOC685548, Lrpprc, Lrrc7, Lzts1, Map1b, Map2k1, Map2k5, Mapk1, Mapt, Marcksl1, Mast3, Matk, Mbp, Meg3, Mgll,
Mobp, Mpp1, Mrfap1, Mrps25, Mrps35, Msmo1, Nap1l1, Ncald, Ncdn, Ndfip1, Ndufa5, Ndufaf8, Negr1, Nell2, Nipsnap1, Nit1, Nme1, Nnat, Nop53, Npm1, Nptxr, Npy, Nsf, Nsmf, Nudt3,
Ola1, Pabir1, Pcdh19, Pde10a, Pdia3, Pdrg1, Penk, Pex2, Pfdn2, Pfkm, Pgrmc1, Pianp, Pkig, Plec, Plekhg5, Plpp3, Pmvk, Pnck, Pole4, Ppp1r12c, Ppp1r1b, Ppp1r9b, Ppp2cb, Ppp2r1b, Ppp3ca,
Ppp3r1, Prelid1, Prkar1a, Prph, Prrt1, Psat1, Psma4, Psma5, Psmb4, Psmb7, Psmc5, Psmd13, Psmd2, Psmd3, Psmd4, Psmd6, Psme3, Ptn, Ptprn2, Pts, Puf60, Rab26, Rab3a, Rab4b, Rab6b,
Rabep1, Rasl10b, Rexo2, Rgs4, Rpl21, Rps10, Rraga, Rtn1, Rtn4, Sae1, Samm50, Sccpdh, Scd2, Scn3b, Scoc, Sdhb, Sema6b, Sert1, Setd3, Sgcb, Sh3bgrl3, Slc17a7, Slc4a3, Slc6a18, Smad5,
Smap2, Smarce1, Smim48, Sncb, Snn, Snw1, Sod1, Spag9, Spetex2gl1, Spop, Sptbn2, Src, Srsf5, Sst, Stmn2, Stx1b, Sub1, Sulf2, Sumo3, Swi5, Syt11, Syt17, Syt5, Tac1, Taldo1,
Tceal9, Thra, Tle5, Tmcc2, Tmed9, Tnfsf12, Tollip, Tomm20, Tomm34, Trak2, Trir, Tsc22d1, Ttyh1, Ttyh3, Txndc15, Uchl1, Vdac2, Vps4a, Wdr12, Wdr54, Wdr83os, Wscd1, Ybx1, Ypel3, Ywhag,
Ywhah, Zbtb7a, Zc3h15-ps3, Zmat2, Zwint
